# Cell-essential genes in IST-MEL1

Organism: Homo sapiens
Source: BioGRID ORCS
Library: Human CRISPR Library v.1.1 (CRISPRn, knockout, Cas9)
Format: Pool, negative selection
Genes scored: 17995
Analysis: BAGEL
Hit criterion: Score.1 (Bayes Factor) > 0.0
Study: Behan FM (2019), PMID 30971826

Genes with a Scaled Bayesian Factor (BF) greater than 0 were identified as fitness genes (hits) for this cell line in this CRISPR screen. The modified BAGEL analysis computed gene-level BFs by the sgRNAs by averaging them instead of summing them. A 5% FDR threshold was used.

Hits (1242):
RGPD6 RAN PUF60 PSMD11 PSMB3 PSMA6 PSMA3 PRPF38A PRPF19 PPIL2 POLR2L POLR2F POLR2B POLR2A PHF5A SNU13 NEDD8 HSPA9 HMGCS1 H2BC9 H2BC7 GYPE EIF4A3 CTDP1 COPB2
CDK1 CDC27 CDC23 BCL2L2-PABPN1 BANF1 XAB2 UBL5 THOC2 SRSF3 SRP54 SNRPG SNRPF SNRPE SNRPD3 SMU1 SF3B5 SF3B3 SF3B6 RRM1 RPS7 RPS3 RPS29 RPS28 RPS23 RPS18
RPS15 RPS14 RPL5 RPL37A RPL31 RPL21 RPL18A RPL15 RPA1 LRR1 H2BC15 SEC61A1 ALDOA MED11 RUVBL2 RPL11 RPS15A EIF1AX SF1 RPA3 ANAPC10 MFAP1 RPL8 RPL23 CDC7
ABCE1 RPS8 RPL13 TICRR RPS20 YRDC ARIH1 UBE2I SF3A3 NUTF2 ATP2A2 CIAO3 PSMB6 PSMB4 SRSF2 RPL27A POLR2H SNRPA1 SUPT16H ESS2 SPC25 PLK1 VCP CCT3 AQR
SNRPD1 H2BC3 RPS12 UBA52 PAFAH1B1 CCNK POLR2G CSE1L TUBB RPS4X CSNK1A1 SARS1 PRPF31 DHDDS SPC24 IARS1 POLR1F FAU PSMA7 LSM2 CCT6A SRP19 RBX1 PSMD2 ACTL6A
RPL3 MAT2A TUBA1B RPL34 HNRNPK POLR2C MED6 CDK9 EFTUD2 PSMD6 EEF2 ERH GTPBP4 YJU2 PPWD1 SCFD1 RPS11 INTS11 RPL7A NAA38 AARS1 CCT4 TCP1 LSM5 RPS19
INTS9 RPL19 PSMB2 CKAP5 ISY1 DHX8 SIN3A CDT1 POLR2D PSMC3 PSMD3 LSM7 SBDS SUPT6H DARS1 STX18 EEF1A1 PRAMEF6 RPL17 ISCU NUP93 RRN3 RPL36 RPL32 UBTF
ATP6V0C GSPT1 PSMB5 ACTR10 LSM4 PSMC4 PSMB1 USP39 PKMYT1 SOD1 ARCN1 CFAP298 ISY1-RAB43 RPL6 CDC16 SNRPB2 NAPG RPL23A PPP2CA POLD1 KCMF1 PCNA DONSON SF3B4 MED22
EIF2B2 CDC45 SS18L2 USP17L5 PSMA2 PRPF8 DYNLRB1 SKP1 SRSF1 RTF2 CHEK1 TRAPPC3 CHMP4B EIF3B CCND1 RPL26 VPS25 CRKL COPB1 NPIPA5 LCE1E SF3B2 MED20 RPL24 PHB1
COPG1 PMPCA NRDE2 MED28 CRNKL1 RPL7 SUPT5H RANGAP1 ECD DYNC1I2 RPAP1 NUF2 NEDD1 POLR2K WDR70 PRELID1 TUBA1C KIN PLGLB2 RPA2 DHFR SDE2 DHX37 RPLP1 VPS28
MED30 PPP1R10 PRELID3B ATP6V0D1 SNW1 ORC6 PFDN6 LARS1 PRPF4 PSMB7 POLR3A SART3 ANAPC1 ABCB7 NSF CLP1 RPS16 KAT8 EIF4A1 ATP6V1A IGBP1 TBC1D3F LONP1 ARL2 TRAPPC8
SNRNP200 PGD NIFK TSR2 RPSA RBM25 GPN2 ELL POLR2E CDC5L DNM2 RAC1 NARS1 CPSF3 CNOT3 COPS5 CHMP2A H2AC14 KANSL2 DHX15 INTS6 NAA50 TUT1 MED31 PSMD12
TXNL4A COPA CCT2 BUD31 CCT8 RPS2 H2BC11 WDR33 UPF1 EPRS1 RPS9 MAK16 PSMC6 RPL10A NUP155 U2AF1 BCL2L1 EIF2B3 KIF11 RBMX COPS2 RPS6 EIF2S3 ANKLE2 RACK1
PRIM1 EIF3A UBR4 ATP6V1B2 PSMD14 RPLP2 RPS5 NUBP1 CWC22 GTF2B SEC13 TIMM23 NPLOC4 KPNB1 AKIRIN2 FAM86B1 SPOUT1 KCTD10 MED4 COPE EIF2B5 MCM2 ATP6V1E1 COPZ1 NUDT21
CDC26 PSMA5 RBM17 RPL14 CDC20 RPL35 KARS1 ANAPC5 SF3A2 HEATR1 URI1 CDC42 GPX4 NAPA GINS2 LUC7L3 UFD1 MCM7 PPP1R12A NUP133 SRSF7 MAD2L1 PPP1R11 ATR PPIL4
HNRNPH1 H2BC4 RUVBL1 RPL35A DDX56 H2AC16 LLPH PSMC1 ELOC BRF2 MARS1 MED27 XRCC6 HMGCR RSL24D1 POLA2 MDN1 GBF1 RPL36A RPS21 UBE2C EIF3F ERVW-1 TUBGCP4 KIF18A
DDX47 TANGO6 RPL27 RPL18 GAPDH CDC123 PSMA1 NUP88 RPS13 PSMD1 ADAR CACTIN SF3A1 EIF3I BUB3 MAP3K7 UBE2L3 RPS24 BRF1 CDC6 XPO1 TOPBP1 TRAPPC11 CDC40 WDR43
FBXO5 ELOB PPP2R1A POLD3 PRPF38B TSG101 NCBP1 UXT NUDC UBE2N DHX16 NKAP GTF2E2 RRM2 RPL4 HAUS1 HCFC1 RPS27A PLK4 POLR2I RPL30 ALG11 VARS1 ANAPC2 SNAPC3
UTP4 CARS1 H3C13 KRR1 ALYREF NOP16 BNIP1 GPN1 SON RAD21 GNL3 CIAPIN1 VDAC1 SNRPD2 DYNC1H1 PABPN1 DDX10 NCBP2 IMP3 YARS1 GINS1 PTK2 NUS1 NUP50 EIF4E
SLC9B1 SEC61G TAF1 CCT7 EIF2B4 SMNDC1 WARS1 MED7 TPT1 H2BC13 FARSA PRPF18 HAUS3 PPP4C KIF23 EIF1 NIP7 TIPIN RPLP0 INTS4 PSMD7 SFPQ SMC4 PSMD13 WDR82
TTC27 RPL12 ANAPC4 NDE1 RHOQ POLE2 TARS1 SEM1 MYC SPCS3 SGO1 PDPK1 SF3B1 RNF4 KRTAP5-10 NUP160 ATP6V1G1 ALG2 QARS1 AAMP ATL2 SKAP2 MCM3AP MPHOSPH10 TOR1AIP2
PHAX HSCB PPP1CB NRBP1 AURKB NMD3 AKR1B15 SNRNP27 CCT5 RPL38 PGAM4 DAD1 H2AC15 H3C14 TARDBP DDX52 SSRP1 LSM3 DHX36 MVK ARF4 PHB2 HAUS7 CCNA2 DDX41
BAP1 ABT1 ZNF830 VMP1 CHAF1B UPF2 DHFR2 POLR3B ZNHIT2 RCC1 SLU7 RPL13A GPS1 PWP1 RHEB ANGPTL3 ZMAT2 WDR75 MTREX BUD23 TRMT112 MTBP RNF113A DBR1 DDX18
RPF2 PLRG1 U2SURP HINFP TPR RPL22 PTPN23 MCRS1 POLE PRPF3 HNRNPC RINT1 ITGAV BRIX1 LYRM7 LIMS4 TFIP11 BCAP29 MASTL DDX23 UBAP1 PWP2 LCE2A DDX54 PPP1R8
SAP18 PRPF40A TAF12 BIRC2 SDAD1 RPL7L1 ZNF207 WDR46 EIF2S2 NSA2 UBA1 PCBP2 PSMA4 ATP6V1D FDX2 YKT6 PPIA INTS8 RAD17 SCD XRN1 UBE2S RBBP6 SMC1A NUP214
POLD2 KANSL3 CHERP RRS1 CHMP6 NUDT4 RABGGTB AGAP6 TRAPPC1 PLA2G10 USPL1 PMF1 INTS3 FBXW11 NLE1 CDC73 TRIAP1 PISD RPS25 EXOSC3 DIMT1 RNGTT CPSF6 UTP15 H2BC6
NAA15 EIF2S1 WEE1 EIF3D POMP ORC1 TMED10 PFDN1 RIMBP3B H2BC5 NBAS TLK2 NOP58 PFDN2 RIOK2 CENPE EIF5B GTF2A1 IARS2 KRTAP5-6 COPS4 AFG3L2 DDX6 GRPEL1 GPN3
ISCA1 CNOT1 MYH9 GLYATL1 ZBTB11 H2BC8 HUWE1 TNPO3 MED26 PPP1R7 TRAPPC5 TONSL KRTAP4-11 RBM22 POLR3F EIF3E TIMM44 CTCF DNAJA3 MED17 SSU72 NAA10 CSNK2B CDK7 GABPB1
DHX38 HMGN5 LIMS3 UBA6 SYF2 GPKOW ISG20L2 TUBGCP3 ATP6V1C1 FERMT2 FSAF1 DDB1 CKS2 PNPT1 LCE1A SPDL1 SUDS3 RCL1 HSP90AB1 BCAS2 PAM16 MRTO4 TOP2A UBB PPP1R2
PRKRA FAM50A INO80 729574 CD47 LTO1 MT1E RIOK1 FARSB DHX35 SRP68 TOP1 THAP5 MZT1 LSM6 DCTN2 HTATSF1 TERF1 AHCTF1 RAE1 GET1 XRN2 ZPR1 TBL3 H2AC6
BIRC5 TCERG1 H2AC17 GARS1 EIF4G2 DEFB114 SNX6 YY1 PES1 NAT10 CLNS1A HAUS6 PDRG1 U2AF2 EIF3J CPSF1 RAD51 DPH3 DNAJC17 YAE1 KRTAP9-4 CINP CENPM SRP72 SMG6
WDR36 ZNG1A BANP GNL2 PDCD11 HNRNPL FOXK1 NOL6 ATP6V1H UTP20 DTYMK GTF2F2 DAPP1 RPS10 EIF5A TCEAL7 NOB1 LCE5A SNRNP70 AURKA ACTR3 TIMM13 SLC7A6OS ZCCHC9 RNMT
THOC3 HNRNPA2B1 EIF3M ETF1 NCAPG EFL1 ALG6 BYSL RPL29 PRAMEF5 EXOSC2 SKA3 NUP58 TUBGCP2 BPNT2 TBCD UBA5 MED9 UBL3 HSPE1 ZNG1C SEH1L CENPW SNRPB WDR5
GGTLC2 MIS12 CHCHD4 EXOSC6 STRAP KNL1 CCDC59 RTF1 EIF5 DEFB129 GML IMP4 POLR1C ALG1L1P RRP9 TAF13 CAPZB CHAF1A SNRNP25 USP37 RBM39 CPSF2 EIF5AL1 RPP38 CTNNBL1
UTP6 AMD1 NRF1 NUP54 UBE2D3 LGI1 EIF6 DDOST POTEJ RSL1D1 ATRIP IPO11 UBE2NL SENP6 MRPL48 TRIM49D1 CDC37 POLR3K NVL GTF2A2 ILF3 FMC1-LUC7L2 VN1R1 SMARCE1 ERCC3
RFC5 ALG10 CYB5R4 CUL3 MAD2L1BP DMRTC1 BMS1 SNAPC4 NOP14 ESPL1 NDC80 SMC3 CLSPN H3-3B METTL15 ATP1A1 TLN1 DCTN5 TRAPPC2 INCENP NSL1 BMPR1A FCF1 COX7B NOPCHAP1
EIF3C IKBKG ACSL3 RPTOR SRSF10 DDX24 COPS6 ATP6AP1 GNL3L PPIE TSR1 INO80E SMARCA5 HSPA5 SMAGP SPOPL ABCF1 GINS4 SKA2 VPS37A FBL GOLGA6A TBCA RBM8A INTS2
CENATAC GABPA C19orf25 PDCL3 ZNF676 SACM1L FAM32A GTF2H2C CMC1 HAUS5 ANAPC11 DEFB125 RNF145 NDUFB9 INTS1 SFSWAP ARPC4 CTR9 IK POLR1B CDK11A CENPN ZBTB17 WFDC13 GTF3C1
RBBP5 TFEC ZNF486 COPS8 S100G SPCS2 ACAT1 DDX49 YWHAE GBP5 KIF4A RFC3 NDUFAF1 GOSR2 ACAP2 UBC ARGLU1 SLC35B1 FAHD2A SMARCB1 NDUFS5 BUB1B PRPF6 SRP9 ZNF407
ASH2L RACGAP1 PKM RRP1 KMT2D PSMC2 ARPC2 SART1 NUP62 NFRKB ATP6AP2 PRB1 CCNF MCM5 HGF ATP5MF LSM11 KRT86 COX17 NOC4L TGS1 NUP98 DBF4 ZNF527 MIA3
ALG14 FTH1 ZNF98 RFC4 PDCD7 THAP1 SDF2 PTPA ACTR2 SUGT1 SNX13 NXT1 MICOS10 HDAC3 BDP1 OGT PDCL COG3 ZNF93 LCE2D NOL10 PPP1CA CDCA5 SMG5 UTP11
CTDNEP1 LIMS1 MED14 PSMD4 EIF3G PREB PCYT1A EXOSC7 PAK1IP1 PMPCB PPA1 SBNO1 NPAT EAF1 DUT RNF20 PRDX3 SRCAP NXF2 DENR MCIDAS C5orf15 MED18 SSX1 MLST8
PGAM1 GSK3B FCGR1BP SNRNP40 SUPT4H1 GSTA5 H3-4 XIAP NHP2 NFYC NCAPD2 PRC1 TUBGCP5 LCMT1 LSG1 POP5 CRCP IPO7 RPL36AL RBM14 DRD5 RNPC3 ZBTB35 EIF4G1 NOL12
IFNL2 SNAPC1 FAM133B GAR1 ACTB AGR3 KANSL1 NAA20 VHL SLC4A7 SH3GLB1 USP5 PNN PCBP1 RAMAC RFC2 FBXL5 CCNB1 UCHL5 TTC1 TRIM14 RPL28 KRTAP4-2 EXOSC9 MCUB
SUGP1 RPP21 LAS1L PPRC1 SNAPC2 SUCLA2 GINS3 MRPS21 SNUPN PSMG3 NMS NUP205 HAUS8 WDHD1 DEPDC1 MFN2 G3BP2 SVBP CHMP3 LTV1 RLIM WDR18 RAPGEF1 RABGGTA MCM6
PCID2 ARFGEF1 MAK ARHGAP29 RNASEK PABPC1 USP8 HERPUD2 TAF1B YEATS4 CPSF4 HAUS4 IER3IP1 NGDN ATP5MG AKTIP RABL2A DROSHA BOP1 PRAMEF7 BBS5 PFDN4 PPAT MCM4 MAOA
DEFB103B MRPL4 MMS22L ICE1 PNISR USE1 RBBP4 FAM168A SHLD2 POLA1 ACVR2A ENY2 INTS5 VTI1B RRP7A SURF4 WDR25 MLX MEPCE GET3 TCEAL1 EEF1G LDHA NAA30 NELFA
OSGEP GPI SMC2 KLHDC1 CCDC112 LCE1F H2AX SDHC TSLIG1 ELP3 DMAP1 PPP3CB EXOSC8 ACTR3C POTEM CCDC82 C18orf32 TRIM61 POLR1A HMGA1 CIAO1 TTF1 DGCR8 NFS1 METTL14
THOC5 HSP90B1 TIMELESS TUBGCP6 CYSLTR2 NARS2 CCDC43 CKAP2 BTLA BORA UGT1A9 SSB SNRPC ERI1 KRTAP4-8 MCM3 WDR83 DEFB128 FNBP4 WDR3 RBM19 VPS50 SAP130 DDX20 COL11A2
CSTF3 NR1D2 SPAG5 NOC2L PTMS RRP15 VCY RAD1 VDAC2 NUFIP1 RRP12 HDDC2 PGGT1B TRRAP TIPRL SLC44A3 HNRNPU

Cells: IST-MEL1 (Melanoma Cell Line)
Setup: Timecourse, 14 Days
Phenotype: cell proliferation
